Organism: Homo sapiens
Source: Enrichr library LINCS L1000 Chem Pert
Set type: genes differentially expressed after treatment with a drug or compound
Resource: https://clue.io/

Up-regulated or higher (81):
- SERPINF1 (serpin family F member 1)
- ZCCHC24 (zinc finger CCHC-type containing 24)
- EGR1 (early growth response 1)
- NRN1 (neuritin 1)
- COL6A3 (collagen type VI alpha 3 chain)
- SOX9 (SRY-box transcription factor 9)
- MINDY1 (MINDY lysine 48 deubiquitinase 1)
- TCN1 (transcobalamin 1)
- ST3GAL5 (ST3 beta-galactoside alpha-2,3-sialyltransferase 5)
- TMT1A (thiol methyltransferase 1A)
- RUFY3 (RUN and FYVE domain containing 3)
- ETV1 (ETS variant transcription factor 1)
- SELENOP (selenoprotein P)
- NCOA3 (nuclear receptor coactivator 3)
- MDFIC (MyoD family inhibitor domain containing)
- RPA2 (replication protein A2)
- CDC14B (cell division cycle 14B)
- CEBPD (CCAAT enhancer binding protein delta)
- HMOX1 (heme oxygenase 1)
- THBS2 (thrombospondin 2)
- FOS (Fos proto-oncogene, AP-1 transcription factor subunit)
- BHLHE41 (basic helix-loop-helix family member e41)
- MAPKAPK2 (MAPK activated protein kinase 2)
- MAF (MAF bZIP transcription factor)
- PSD3 (pleckstrin and Sec7 domain containing 3)
- SPRY2 (sprouty RTK signaling antagonist 2)
- COLEC12 (collectin subfamily member 12)
- TPP1 (tripeptidyl peptidase 1)
- CHL1 (cell adhesion molecule L1 like)
- CDH11 (cadherin 11)
- ADO (2-aminoethanethiol dioxygenase)
- MACIR (macrophage immunometabolism regulator)
- COX7C (cytochrome c oxidase subunit 7C)
- TFF3 (trefoil factor 3)
- GPNMB (glycoprotein nmb)
- CHI3L1 (chitinase 3 like 1)
- PLAAT4 (phospholipase A and acyltransferase 4)
- STC1 (stanniocalcin 1)
- UST (uronyl 2-sulfotransferase)
- NELL2 (neural EGFL like 2)
- HP (haptoglobin)
- ENPP2 (ectonucleotide pyrophosphatase/phosphodiesterase 2)
- SOX4 (SRY-box transcription factor 4)
- MUC5B (mucin 5B, oligomeric mucus/gel-forming)
- IRS1 (insulin receptor substrate 1)
- ADAMTS5 (ADAM metallopeptidase with thrombospondin type 1 motif 5)
- ATP2B1 (ATPase plasma membrane Ca2+ transporting 1)
- CPS1 (carbamoyl-phosphate synthase 1)
- CST3 (cystatin C)
- PAN2 (poly(A) specific ribonuclease subunit PAN2)
- KCNMA1 (potassium calcium-activated channel subfamily M alpha 1)
- SLC5A3 (solute carrier family 5 member 3)
- ITPRID2 (ITPR interacting domain containing 2)
- TGFBR2 (transforming growth factor beta receptor 2)
- HGF (hepatocyte growth factor)
- MAN2A1 (mannosidase alpha class 2A member 1)
- S100A8 (S100 calcium binding protein A8)
- GULP1 (GULP PTB domain containing engulfment adaptor 1)
- ASMTL (acetylserotonin O-methyltransferase like)
- WWP1 (WW domain containing E3 ubiquitin protein ligase 1)
- MAN1A1 (mannosidase alpha class 1A member 1)
- FOXO4 (forkhead box O4)
- FOXC1 (forkhead box C1)
- TRIB2 (tribbles pseudokinase 2)
- GOLGA8A (golgin A8 family member A)
- RPL31 (ribosomal protein L31)
- CTSA (cathepsin A)
- GLUL (glutamate-ammonia ligase)
- GOLGA8B (golgin A8 family member B)
- H2AC6 (H2A clustered histone 6)
- BEX3 (brain expressed X-linked 3)
- IFITM1 (interferon induced transmembrane protein 1)
- RNF128 (ring finger protein 128)
- PTN (pleiotrophin)
- SATB1 (SATB homeobox 1)
- MAFB (MAF bZIP transcription factor B)
- TFF1 (trefoil factor 1)
- ARHGEF3 (Rho guanine nucleotide exchange factor 3)
- HNRNPD (heterogeneous nuclear ribonucleoprotein D)
- TENT5A (terminal nucleotidyltransferase 5A)
- AIM2 (absent in melanoma 2)

Down-regulated or lower (75):
ACTA1, UAP1, KPNA2, TPM4, STMN1, CDC25A, RRM2, TPM2, ZDHHC6, ACTC1, MCM3, MELK, TUBB4B, ARF1, CPM, CD24, TPM1, NET1, CDC42, PDAP1, FLNA, ANXA3, KRT7, CCNB2, SLC1A4,
CD69, CSRP1, FILIP1L, ECT2, GPM6B, ATP1B1, TACSTD2, KRT81, STAT1, TUBB3, PGAP3, GADD45B, MSX1, TNNC1, ATF5, PSMD3, MAFF, DSP, CDC6, TUBB, KRT18, ANP32E, SLPI, GRB7, SCGB2A1,
STK10, UBE2S, PRSS23, CDC20, TUBG1, TUBB2A, HSPA2, PPP1R3C, SERPINE1, FOXM1, LBR, TRIP13, AXL, MCAM, TUBB6, CYCS, EIF5A, FEN1, IL32, FGF2, COTL1, ENO1, DKK1, FOSL1, PPP1R1A

Gene list: LJP005 HS578T 24H-dasatinib-1.11
